Gene set: Genes Down-Regulated In Cerebellum Of 12 Week Old ATXN1[82Q] Vs WT GSE122099
Species: Mus musculus
Database: Enrichr library HDSigDB Mouse 2021
Study: GSE122099
Set type: gene signatures collected for Huntington's disease research
Resource: https://www.hdinhd.org/

Genes (874):
Pcdhb16, Ttc9b, Pcsk6, Unc13a, Kcna6, Spire1, Mtss2, Slc6a17, Bicdl1, Atrnl1, Sema7a, Pitpnm3, Gng13, Parva, Lgi1, Lynx1, Tmem62, Usp46, Elovl6, Trappc5, St6galnac4, Foxk2, Olfm3, Pcdhgc3, Alad,
Gpr158, Paqr9, Gpm6b, Septin7, Celf1, Apip, Phyhip, Unc80, Cacng7, Epb41, Ankrd33b, Dusp5, Vwa8, Spcs3, Arhgef33, Aatf, Dner, Mpp3, Sema4g, Rbfox1, Sybu, Cacng5, Aqp6, Slc9a3, Lmo7,
Maml3, Cnnm1, Camta2, Fam13a, Tinf2, Snrk, Prex2, Polr3k, Drg2, Cntn3, Bzw2, Syt12, Lyn, Desi1, Ptpn4, Rspo3, Ttll5, Pcp4, Rasgef1a, Grk2, Agtpbp1, Cep76, Slc41a3, Arhgap5, Tacc1,
Slc1a3, Ampd2, Them6, Hipk3, Sestd1, Aifm3, Prrt3, Spag1, Igfbp5, Plcb4, Crkl, Shf, Slc35c1, Ttbk1, Lin7a, Fam168b, Wnt16, Wsb2, Abcd2, Dlg2, Gnao1, Fbxl22, Trafd1, Lurap1, Steap2,
Rdh11, Mdfi, Hopx, Phospho1, B3gnt5, Ubl4a, Tiam1, Washc4, Rims2, Syt2, Elmo2, Eepd1, Asic1, Hpcal1, Smarca4, Tmem266, Tspoap1, Atp6v1g2, Fkbp1a, Tmem132c, Rnf19b, Smad3, Kcnd2, Pcdh9, Macroh2a1,
Lhpp, Ppard, Inpp5a, Ppp1r16b, Fgf7, Cep126, Selenom, Als2, Kif5a, Coro2b, Nol4, Pan3, Rhod, B3galnt2, Plppr2, Clstn2, Fgf9, Inpp5e, Ptprr, Psd, Dusp4, Uspl1, Erc1, Atxn2l, Dpp10,
Scn1b, Kcnip3, Nab2, Ifitm10, Mapt, Atl2, Rnf145, Snph, Ppp3ca, Mapk11, Atp2a3, Sptb, Stk10, Far2, Paxbp1, St18, Strn3, Fmnl1, Senp2, Tubb2b, Rtel1, Scn2b, Id2, Dipk1a, Lrrk2,
Mtus2, Mapre2, Bean1, Rnf208, Dolpp1, Ank1, Gria1, Casq2, Tuba8, St3gal3, Ncoa7, Plekho1, Cep104, Mlxip, Gpd1, Tpm2, Ipcef1, Fem1c, Ntm, Fstl4, Rgs8, Cystm1, Adam23, Ncald, Zfyve9,
Mapre3, Pogk, Sptssb, Tfg, Syt7, Ostn, Cds1, Zswim5, Osbpl6, Orai2, Smim13, Rph3a, Phc2, Nptx1, Snx13, Ankrd40, Caprin1, Faah, Wscd2, Pde4dip, Npdc1, Sppl2b, Clstn3, Fbln7, Aph1b,
Gas7, Pcdhac2, Chrnb2, Stk17b, Camsap1, Bmp8a, Dpy19l3, Abcc12, Nexn, Clmn, Mtcl1, Cacna1a, Trim16, Usp3, Dgkh, Gskip, Prkcz, Lasp1, Shank3, Tmem41a, Osbp2, Smpx, Kalrn, Agfg2, Fam174b,
Rab40c, Ipo5, Htr1b, Tuba4a, Trpc3, Ccm2, Dlgap4, Sycp1, Thap12, Selenos, Rflnb, Cap2, Plk5, Arhgap31, Napa, Kcnq4, Grm1, Dennd4b, Rnf152, Strip2, Cdk5r2, Rasgrp1, Dbndd2, Kctd12, Fam184b,
Ppt2, Slc5a1, Cpeb1, Dmd, Yif1b, Slc25a22, Srgap2, Nans, Tmem94, Prkab2, Cadm3, Shc4, Etv1, Slc25a29, Chrdl1, Bcl2l15, Thy1, Tmem132a, Traf1, Calm2, Nedd4l, Gnai1, Fam222a, Sowahb, Nell1,
Kctd1, Gchfr, Kcnj12, Fam107b, Narf, Srrm3, Slc16a6, Ankrd34a, Mpzl3, Lhx5, Clcn2, Ccdc74a, Grin2c, Scrn1, Camkk2, Arpc5l, Lrrtm3, Speg, Aar2, Rhobtb2, Pxn, Kcnip1, Tmem184b, Gabra6, Trabd2b,
Maz, Gabrb2, Phtf2, Stap2, Sh3bp5, Mef2d, Dbndd1, Gnaq, Zfpm1, Nomo1, Zfyve28, Gldc, Cfl1, Lancl1, Septin11, Ythdf1, Sv2b, Ap2b1, Capn15, Cdk16, Galnt13, Adam11, Slc1a6, Slc43a2, Mctp1,
Larp1, Spock2, Cyth3, Atp2a2, Stxbp5l, Atp6ap1l, Gria4, Lingo3, Lhx1, Akain1, Fgf11, Gfod1, Pde5a, Cd28, Kcnj11, Xk, Cyfip2, Lrp8, Fndc4, Pip5k1c, Npr1, Anks1b, Ppp1r1b, Tmem64, Spns2,
Ano3, R3hdm2, Cacna2d2, Cdc42bpa, Miga2, Mtus1, Zdhhc5, Ablim1, Gpr63, Fut8, Tmem70, Smg7, Septin5, Sbk1, Gpr37l1, Gls, Hspa14, Sorl1, Arhgef37, Zbtb46, Cacnb2, Ergic1, Pitpnm1, Stil, Lpcat4,
Ptchd4, Prkg1, Kif26b, Wnt3, Cabp2, Mical2, Pcbp4, Ccdc28b, Armh4, Ube2ql1, Fgd3, Fndc5, Pcdhac1, Grid2ip, Atp2b2, Psmd8, Nlrp10, Shisa6, Adcy1, Brsk2, Arap1, Plch2, Hivep2, Brinp1, Prrt1,
Tbc1d25, Trim62, Nup93, Cic, Elmod1, Sec61a1, Elovl2, Efhd2, Dcph1, Ttl, Arhgef7, Arpp21, Ccdc50, Hmcn1, Rps6kc1, Srcin1, Nptxr, Psd3, Agfg1, Psd2, Tcof1, Septin4, Pip4k2c, Dap, Gria3,
Zbtb7a, Col5a1, Kcnt1, Sh2b3, Tenm1, Rasa3, Nlgn2, Icmt, Dennd11, Cadps2, Dnaja4, Pvalb, Cdc42ep4, Kcnab1, Reep2, Heatr5a, Gramd1b, Mindy1, Nmnat2, E2f4, Eef1a2, Crtc1, Btbd10, Gprc5c, Tll1,
Dync1li1, Mlph, Sptbn2, Syt9, Abhd16a, Parp1, Opn3, Plekhm2, Etv4, Lrrfip1, Tle2, Il20rb, Myh10, Shank2, Ap3s1, Mthfsd, Rorc, Ryr1, Tspan5, Rbfox3, Itpka, Fam131b, Tollip, Neto2, Map6d1,
Lrrn3, Slitrk4, Espn, Scn4b, Ifngr2, Srgap1, Tm6sf1, Cpsf4l, Kcnh1, Rab15, Col18a1, Synrg, Lpgat1, Ets2, Lgi4, Cacng2, Clec2l, Bdnf, Ldoc1, Bend6, Rps6ka3, Sez6l, Wiz, Lingo4, Bcl11a,
Rreb1, Dach1, Fam78b, Kcnmb4, Pcdhga1, Camk2b, Cttnbp2, Sv2c, St6galnac6, Cacnb4, Myo10, Ccdc107, Dagla, Adora1, Faap100, Susd4, Gnal, Trim37, Metrn, Epn2, Csdc2, Lrrc49, Vps26b, Cdc20, Nwd2,
Carmil2, Dym, Tmem25, Gdf11, Ajm1, Sgpp2, Acvr1c, Srl, Kcnj3, Bsn, Dgkz, Wif1, Cyp27a1, Dtx1, Fads6, Insyn1, Itpr1, Stac, Ptpn3, Lgr6, Foxk1, Hapln4, Cerk, Rims1, Lrch1,
Pacsin1, Dusp10, Unc13c, Snap25, Nog, Tex261, Clip3, Pkib, Slc6a6, Corin, Timp4, Adamts3, Akt3, Cdk20, Kcnc1, Cbln3, Myof, Inpp4a, Kcnc3, Cox4i2, Rgl3, Hk2, Zyx, Creg1, Cox6b2,
Cacna1g, Cxxc5, Ptprm, Cdc42ep1, Pde7b, Ltbp2, Grb7, Rabl6, Marchf4, Egr1, Usp6nl, Ngfr, Chst8, Paqr7, Dgkg, Selenow, Exph5, Rab11fip4, Fbxl16, Chgb, Arhgap32, Dhdds, Slc31a2, Trim9, Arap2,
Cpne2, Ece1, Olfm1, St3gal2, Plcb3, Ndst3, Cntn6, Mus81, Fam117a, Zdhhc14, Gabbr2, Zmat3, Prmt8, Madd, Calb1, Ablim2, Lgr5, Fut2b, Wwp1, Sh3gl2, Man1c1, Nptn, Chn2, Nsg1, Cipc,
Doc2b, Th, Col2a1, Parp6, Ncor1, Tnc, Lmo2, Ust, Hes3, Flt3, Itm2b, Pcp2, Tle5, Gal3st3, Ptch1, Septin8, Skor2, Rragd, Grin1, Fbrsl1, Ywhah, Tmem35a, Ap1ar, Triobp, Aldoc,
Gli1, Pigs, Tnpo2, Fbxw7, Dgcr2, Schip1, Tspan9, Boc, Ajap1, Arhgef3, Chn1, Plekhd1, Kcnh3, Agap3, Smpd4, Tecr, Tlcd1, Trib1, Ncoa1, Atg9a, Tspan13, Kcnma1, Map4k2, Spata2l, Calb2,
Layn, Gdpd1, Trim44, Camk2a, Erg28, Garnl3, Epor, Dpp8, Tmem63c, Ppp3cb, Maneal, Calm1, Mpv17l2, Rora, F2r, Foxp4, Casp9, Auts2, Epb41l4b, Cd47, Ubash3b, Mtss1, Lrrn2, Gabbr1, Nt5m,
Aff1, Cep72, Erp29, Hbegf, Camk4, Rictor, Dgkd, Coro1a, Ank2, Asph, Plppr5, Ppp1r17, Epb41l1, Prkcg, Cldnd1, Npy, Tlnrd1, Plxdc1, Tlcd3b, Gabra1, Ppp4r4, Neurod2, Homer3, Cmya5, Nrk,
Svil, Tmem38a, Cdk2ap1rt, Camsap2, Bcar1, Fam131a, Cdh18, Rnf182, Kcnj9, Rasl11b, Setd7, Camk1d, Rmdn3, Dyrk3, Trio, Usp28, Tspan14, Septin3, St8sia5, Map3k12, Ebf2, Josd1, Slc9a5, Ppfia1, Rab43,
Cracdl, Pgbd5, Gmppa, Arhgef19, Baiap2, Astn2, Ccdc92, Dipk1b, Scn2a, Dnajc5, Kcnk3, Ebf1, Sh3glb2, Pkp3, Trnp1, Etv5, Tmem200b, Iqsec2, Rgs7bp, Eml1, Mink1, S1pr2, Arhgap20, Mfsd12, Itgb1bp1,
Pde9a, Kcnk12, Plcd3, Iglon5, Lmtk2, Slc25a23, Rtn1, Atp2b3, Eomes, Arhgap26, Clvs1, Slc22a15, Cbx6, Alpk2, Btbd3, Ninl, Dot1l, Shank1, Abcc8, Fam53b, Spag5, Gsap, Tdrkh, Prrt2, Ppm1j,
Slc20a1, Tmem59l, Elavl3, Cck, Cpne9, Hspa12a, Gas1, Mapk8ip2, Mprip, Ksr2, Syndig1, Fam114a2, Mfhas1, Nek2, Kcng4, Cdk2ap2, Dipk2a, Kcnip4, Kif3c, Zmiz2, Frrs1l, Ina, Cdc42bpg, Eef2k, Nab1,
Camsap3, Gprin1, Amigo1, Samd8, Stmn2, Lgalsl2, Frmd5, Wnk2, Rab3d, Grik1, Inpp1, Luzp1, Eps8l2, Large1, Ppfia4, Susd6, Tspan11, Plpp6, B4galt5, Grid2, Adgrb3, Abhd6, Diras2, Peak1
